Organism: Homo sapiens
Source: Harmonizome dataset DeepCoverMOA Drug Mechanisms of Action
Set type: drug perturbation
Association: gene-small molecule associations by differential expression of gene following small molecule perturbation
Measurement: protein expression by mass spectrometry

High expression (99):
- PRELID3B (PRELI domain containing 3B)
- CYBA (cytochrome b-245 alpha chain)
- ZBED2 (zinc finger BED-type containing 2)
- PRELID1 (PRELI domain containing 1)
- MMADHC (metabolism of cobalamin associated D)
- RCAN1 (regulator of calcineurin 1)
- FAN1 (FANCD2 and FANCI associated nuclease 1)
- CREBZF (CREB/ATF bZIP transcription factor)
- ORMDL1 (ORMDL sphingolipid biosynthesis regulator 1)
- ZDHHC23 (zDHHC palmitoyltransferase 23)
- ATP23 (ATP23 metallopeptidase and ATP synthase assembly factor homolog)
- CELSR3 (cadherin EGF LAG seven-pass G-type receptor 3)
- SAPCD2 (suppressor APC domain containing 2)
- P4HA2 (prolyl 4-hydroxylase subunit alpha 2)
- P4HA1 (prolyl 4-hydroxylase subunit alpha 1)
- SH3BGRL2 (SH3 domain binding glutamate rich protein like 2)
- CYP24A1 (cytochrome P450 family 24 subfamily A member 1)
- SYTL2 (synaptotagmin like 2)
- STYK1 (STY kinase 1)
- KLHL29 (kelch like family member 29)
- MYH8 (myosin heavy chain 8)
- TMEM41B (transmembrane protein 41B)
- C6orf47 (chromosome 6 open reading frame 47)
- TIMM8B (translocase of inner mitochondrial membrane 8 homolog B)
- GDE1 (glycerophosphodiester phosphodiesterase 1)
- WDR90 (WD repeat domain 90)
- MPV17L2 (MPV17 mitochondrial inner membrane protein like 2)
- GATA2 (GATA binding protein 2)
- LTO1 (LTO1 maturation factor of ABCE1)
- F10 (coagulation factor X)
- ZNF12 (zinc finger protein 12)
- SLC25A28 (solute carrier family 25 member 28)
- ARHGEF37 (Rho guanine nucleotide exchange factor 37)
- TNNC2 (troponin C2, fast skeletal type)
- OASL (2'-5'-oligoadenylate synthetase like)
- ADM (adrenomedullin)
- CLTA (clathrin light chain A)
- SDR16C5 (short chain dehydrogenase/reductase family 16C member 5)
- SH3TC1 (SH3 domain and tetratricopeptide repeats 1)
- MLX (MAX dimerization protein MLX)
- MFSD8 (major facilitator superfamily domain containing 8)
- RTN2 (reticulon 2)
- HSCB (HscB mitochondrial iron-sulfur cluster cochaperone)
- GOLM2 (golgi membrane protein 2)
- GPATCH2L (G-patch domain containing 2 like)
- DNAJC22 (DnaJ heat shock protein family (Hsp40) member C22)
- AGPAT1 (1-acylglycerol-3-phosphate O-acyltransferase 1)
- ARNT2 (aryl hydrocarbon receptor nuclear translocator 2)
- DRC9 (dynein regulatory complex subunit 9)
- ZNF91 (zinc finger protein 91)
- ABCB1 (ATP binding cassette subfamily B member 1)
- KMT2E (lysine methyltransferase 2E (inactive))
- VWA1 (von Willebrand factor A domain containing 1)
- CYB5A (cytochrome b5 type A)
- ABCF1 (ATP binding cassette subfamily F member 1)
- GRSF1 (G-rich RNA sequence binding factor 1)
- DNAJB9 (DnaJ heat shock protein family (Hsp40) member B9)
- PECR (peroxisomal trans-2-enoyl-CoA reductase)
- DHRSX (dehydrogenase/reductase X-linked)
- PIF1 (PIF1 5'-to-3' DNA helicase)
- DUSP14 (dual specificity phosphatase 14)
- ROGDI (rogdi atypical leucine zipper)
- SMAP1 (small ArfGAP 1)
- TAF1B (TATA-box binding protein associated factor, RNA polymerase I subunit B)
- MT1L (metallothionein 1L (pseudogene))
- ACIN1 (apoptotic chromatin condensation inducer 1)
- UBE2B (ubiquitin conjugating enzyme E2 B)
- DDX11 (DEAD/H-box helicase 11)
- DUSP22 (dual specificity phosphatase 22)
- CCDC150 (coiled-coil domain containing 150)
- FAM241B (family with sequence similarity 241 member B)
- BEND7 (BEN domain containing 7)
- PDE7A (phosphodiesterase 7A)
- COBLL1 (cordon-bleu WH2 repeat protein like 1)
- FRRS1 (ferric chelate reductase 1)
- PSEN2 (presenilin 2)
- FSD1L (fibronectin type III and SPRY domain containing 1 like)
- UBE2G2 (ubiquitin conjugating enzyme E2 G2)
- RAPGEF2 (Rap guanine nucleotide exchange factor 2)
- CNEP1R1 (CTD nuclear envelope phosphatase 1 regulatory subunit 1)
- ERVK3-1 (endogenous retrovirus group K3 member 1)
- UBXN8 (UBX domain protein 8)
- IGFBP6 (insulin like growth factor binding protein 6)
- TMEM143 (transmembrane protein 143)
- CALU (calumenin)
- HIF1A (hypoxia inducible factor 1 subunit alpha)
- FANCF (FA complementation group F)
- MT1E (metallothionein 1E)
- DBF4 (DBF4-CDC7 kinase regulatory subunit)
- CEP70 (centrosomal protein 70)
- IER5 (immediate early response 5)
- PAQR4 (progestin and adipoQ receptor family member 4)
- NECAB3 (N-terminal EF-hand calcium binding protein 3)
- CHSY3 (chondroitin sulfate synthase 3)
- GABPB1 (GA binding protein transcription factor subunit beta 1)
- PPP1R15A (protein phosphatase 1 regulatory subunit 15A)
- HMOX1 (heme oxygenase 1)
- GTSF1 (gametocyte specific factor 1)
- FNTB (farnesyltransferase, CAAX box, subunit beta)

Low expression (100):
- SLC29A2 (solute carrier family 29 member 2)
- ALPK3 (alpha kinase 3)
- PPTC7 (protein phosphatase targeting COQ7)
- TMEM126B (transmembrane protein 126B)
- ENTPD7 (ectonucleoside triphosphate diphosphohydrolase 7)
- EVA1C (eva-1 homolog C)
- MTERF2 (mitochondrial transcription termination factor 2)
- COL6A6 (collagen type VI alpha 6 chain)
- TMEM106C (transmembrane protein 106C)
- ADCY10 (adenylate cyclase 10)
- PET100 (PET100 cytochrome c oxidase chaperone)
- HRH1 (histamine receptor H1)
- BMPR1A (bone morphogenetic protein receptor type 1A)
- ABCB4 (ATP binding cassette subfamily B member 4)
- MTFMT (mitochondrial methionyl-tRNA formyltransferase)
- SCN11A (sodium voltage-gated channel alpha subunit 11)
- COX7A2L (cytochrome c oxidase subunit 7A2 like)
- NUDT6 (nudix hydrolase 6)
- TNFAIP3 (TNF alpha induced protein 3)
- CFAP58 (cilia and flagella associated protein 58)
- CRTC1 (CREB regulated transcription coactivator 1)
- AZGP1 (alpha-2-glycoprotein 1, zinc-binding)
- POF1B (POF1B actin binding protein)
- MICU1 (mitochondrial calcium uptake 1)
- COL13A1 (collagen type XIII alpha 1 chain)
- MTRF1L (mitochondrial translation release factor 1 like)
- ULK1 (unc-51 like autophagy activating kinase 1)
- MTRF1 (mitochondrial translation release factor 1)
- MCTP2 (multiple C2 and transmembrane domain containing 2)
- ABCC9 (ATP binding cassette subfamily C member 9)
- CLCN3 (Cl-/H+ antiporter 3)
- PDGFA (platelet derived growth factor subunit A)
- KMT2B (lysine methyltransferase 2B)
- PTTG1IP (PTTG1 interacting protein)
- KLC1 (kinesin light chain 1)
- COA1 (cytochrome c oxidase assembly factor 1)
- NSUN3 (NOP2/Sun RNA methyltransferase 3)
- ANTKMT (adenine nucleotide translocase lysine methyltransferase)
- ACAD10 (acyl-CoA dehydrogenase family member 10)
- ZBTB4 (zinc finger and BTB domain containing 4)
- NAA38 (N-alpha-acetyltransferase 38, NatC auxiliary subunit)
- FASTKD3 (FASTK mitochondrial RNA regulator 3)
- FER1L5 (fer-1 like family member 5)
- ZNF107 (zinc finger protein 107)
- XBP1 (X-box binding protein 1)
- MTFP1 (mitochondrial fission process 1)
- NME6 (NME/NM23 nucleoside diphosphate kinase 6)
- BMPR1B (bone morphogenetic protein receptor type 1B)
- ACTL8 (actin like 8)
- RECK (reversion inducing cysteine rich protein with kazal motifs)
- PLIN2 (perilipin 2)
- SPATA7 (spermatogenesis associated 7)
- PUSL1 (pseudouridine synthase like 1)
- RGN (regucalcin)
- HDHD3 (haloacid dehalogenase like hydrolase domain containing 3)
- ACVR1 (activin A receptor type 1)
- COA3 (cytochrome c oxidase assembly factor 3)
- KLF13 (KLF transcription factor 13)
- SUOX (sulfite oxidase)
- AADAT (aminoadipate aminotransferase)
- MLYCD (malonyl-CoA decarboxylase)
- CGRRF1 (cell growth regulator with ring finger domain 1)
- PROSER3 (proline and serine rich 3)
- CACNA1E (calcium voltage-gated channel subunit alpha1 E)
- TMEM70 (transmembrane protein 70)
- SLC25A15 (solute carrier family 25 member 15)
- SFXN2 (sideroflexin 2)
- DCHS1 (dachsous cadherin-related 1)
- NEU3 (neuraminidase 3)
- SLC25A22 (solute carrier family 25 member 22)
- MICU2 (mitochondrial calcium uptake 2)
- MMAA (metabolism of cobalamin associated A)
- TAF1D (TATA-box binding protein associated factor, RNA polymerase I subunit D)
- LETMD1 (LETM1 domain containing 1)
- CPOX (coproporphyrinogen oxidase)
- CISD3 (CDGSH iron sulfur domain 3)
- ZNF239 (zinc finger protein 239)
- TAF10 (TATA-box binding protein associated factor 10)
- PNKD (PNKD metallo-beta-lactamase domain containing)
- DYNC2LI1 (dynein cytoplasmic 2 light intermediate chain 1)
- COQ7 (coenzyme Q7, hydroxylase)
- MCUR1 (mitochondrial calcium uniporter regulator 1)
- TGFBR1 (transforming growth factor beta receptor 1)
- SDR39U1 (short chain dehydrogenase/reductase family 39U member 1)
- SERPINE1 (serpin family E member 1)
- MCEE (methylmalonyl-CoA epimerase)
- PRXL2B (peroxiredoxin like 2B)
- FANCL (FA complementation group L)
- SIPA1L2 (signal induced proliferation associated 1 like 2)
- CRTC2 (CREB regulated transcription coactivator 2)
- TMEM126A (transmembrane protein 126A)
- DNAJC30 (DnaJ heat shock protein family (Hsp40) member C30)
- MTG1 (mitochondrial ribosome associated GTPase 1)
- PLEC (plectin)
- MRPL55 (mitochondrial ribosomal protein L55)
- F13A1 (coagulation factor XIII A chain)
- COQ2 (coenzyme Q2, polyprenyltransferase)
- KMT2C (lysine methyltransferase 2C)
- COQ9 (coenzyme Q9)
- MBP (myelin basic protein)

Gene list: Tacrolimus
Link: https://pubchem.ncbi.nlm.nih.gov/compound/445643
